Genes Up-Regulated In iSPNs Of HD Patients Vs Control PMID32681824
Homo sapiens, Enrichr library HDSigDB Human 2021

Study: PMID:32681824
Set type: gene signatures collected for Huntington's disease research
Resource: https://www.hdinhd.org/

Genes (395):
ABCA2 ABHD10 ABHD3 ABR ACACA ACAP3 ACHE ACOT7 ADAMTSL1 ADAP1 ADARB2 ADD3 ADGRB2 ADGRL1 ADGRL2 AEBP1 AGFG2 AK5 AMER2 ANK3 ANKRD44 ANO4 AP1S1 APOLD1 ARHGAP24
ARHGDIA ARID5B ASPNAT ATP6V0B BAIAP2 BAIAP3 BAP1 BBLN BCL2 BCOR BID BMPER BOK BRINP2 BSG BTBD2 C1QTNF4 C2 CADM1 CADM3 CAMKV CASTOR2 CASTOR3P CCDC6 CCDC85B
CCND3 CD22 CD81 CDH12 CDH20 CDK18 CDYL2 CELF2 CEND1 CERCAM CERS4 CFAP161 CHRM1 CLIP2 CLMN CLU CLVS2 CMIP CMTM8 CNTN2 CNTNAP3 CNTNAP3B CNTNAP3C CNTNAP4 COL11A1
COL19A1 COL26A1 CREBRF CRIM1 CRK CRTC1 CSMD1 CTNNA3 CTXN1 DDN DEAF1 DHCR24 DHFR DHFR2 DHRSX DNAJB2 DNAJC5 DNM1 DOCK11 DOCK5 DPM2 DPP7 DRC8 DSCAM DUSP8
DYNLL2 EFHD1 EFNA5 EIF1AX EIF1AY ELK1 ENTPD6 ERC2 ETV1 EXOSC6 FAIM2 FAM222B FBXL20 FBXO42 FBXW5 FCHSD2 FIGN FKBP8 FLRT2 FOXP1 FTL GAB1 GAB2 GAB4 GABPB2
GABRB1 GALNTL6 GAPDH GATAD2B GDA GFAP GIT1 GLRA2 GNAI1 GNG3 GNG7 GPC1 GPC5 GPC6 GPR137 GPX3 GPX4 GREB1L GRIA4 GRIK5 GRIN1 GRINA GRIP1 GRK2 GRM8
GUK1 HAPLN2 HIF3A HIPK1 HPCAL4 HRH3 HSP90AB1 HSP90AB3P HSPA12A HSPA13 HSPA1B IGF1R IKZF2 IL1RAPL1 INF2 INO80D IP6K1 IP6K2 IRF2BP2 IRS2 JAM2 JUND KANK1 KAT2B KBTBD7
KCNA2 KCND2 KCNF1 KCNIP4 KIF3C KITLG KLF12 KLF16 KLF5 L3MBTL4 LAMA2 LAMP2 LENG8 LHFPL2 LIMCH1 LINGO1 LINGO2 LMO3 LMTK1 LPP LY6E LY6H MAN1A1 MAP4K4 MAPK11
MAPK3 MAPK8IP1 MAPK8IP2 MAPKAPK5 MAST3 MBOAT7 MBP MCRIP2 MGRN1 MIB1 MLF2 MLLT3 MMD2 MOBP MPDZ MRPS6 MT-ATP6 MT-ATP8 MT-CO1 MT-CO2 MT-CO3 MT-CYB MT-ND1 MT-ND2 MT-ND3
MT-ND4 MT-ND4L MT-ND5 MT-ND6 MTUS1 NCDN NCS1 NDRG2 NDRG3 NDUFS7 NECAB2 NFIA NFKBIZ NHS NPAS2 NPAS3 NREP NRP1 NRXN3 NTNG1 NTRK2 NUFIP2 NXN OCA2 OPRM1
P2RY1 PAWR PC PCDH11X PCDH11Y PCDH9 PCSK1N PDE1C PDE4B PDK2 PEX5L PHF21B PHYHIP PLCG2 PLXNB1 POR PPFIA3 PRICKLE1 PRKCA PRKCH PRKG1 PRNP PRRT1 PSD PSPH
PTGES3 PTMS PTOV1 PTPN9 PTPRK PTPRN QKI QRICH2 R3HDM2 RANGAP1 RAP1GAP2 RAPGEF3 RAPGEF5 RAPGEFL1 RASD1 RASD2 RASGEF1B RBFOX1 RBM14 RBM14-RBM4 RBMS3 REEP2 RGS6 RHBDD2 RHOB
RNF187 RNF220 RUNDC3A SCAMP5 SCN1B SELENOW SEMA6A SERPINE2 SESN3 SEZ6L SGTA SH3D19 SH3RF2 SHC3 SLC12A3 SLC22A17 SLC26A3 SLC27A6 SLC30A10 SLC38A2 SLC39A11 SLC7A11 SLC8A1 SNPH SNRPN
SNURF SNX31 SORL1 SOX5 SOX8 SPP1 ST18 ST8SIA1 ST8SIA5 STARD7 STK11 SUN2 SYNGR1 SYNPO SYT11 SYT12 TAPBP TBC1D1 TBL1XR1 TCAP TCF4 TECR TEF TF TFEB
THRB THY1 TLL1 TMBIM6 TMEM130 TMEM144 TMEM38A TMEM47 TMEM59L TMTC1 TMTC2 TNR TOB1 TOGARAM2 TPI1 TPRG1 TPRN TRAP1 TRPS1 TSLIG1 TSPAN5 TSPYL1 TSPYL6 TXNIP UBASH3B
UBE2D2 UBE2H UBE2M UBE2R2 UBE2Z UHRF2 UNC13C USP54 VGF VIPR1 VWC2 WWOX YJEFN3 YPEL1 YPEL3 YWHAG ZBTB4 ZEB2 ZER1 ZHX2
